Organism: Homo sapiens
Source: Harmonizome dataset Tahoe Therapeutics Tahoe 100M Perturbation Atlas
Set type: drug perturbation
Association: gene-drug perturbation associations by differential expression of gene following drug perturbation
Measurement: gene expression by RNA-seq

Increased expression (100):
- FTH1 (ferritin heavy chain 1)
- EEF2 (eukaryotic translation elongation factor 2)
- BHLHE40 (basic helix-loop-helix family member e40)
- SERPINE1 (serpin family E member 1)
- SCD (stearoyl-CoA desaturase)
- IGFBP3 (insulin like growth factor binding protein 3)
- CIB1 (calcium and integrin binding 1)
- SFTPA2 (surfactant protein A2)
- PCBP2 (poly(rC) binding protein 2)
- TMSB4X (thymosin beta 4 X-linked)
- RBPJ (recombination signal binding protein for immunoglobulin kappa J region)
- ADM (adrenomedullin)
- AHNAK2 (AHNAK nucleoprotein 2)
- NUP58 (nucleoporin 58)
- SPTBN1 (spectrin beta, non-erythrocytic 1)
- SF3B2 (splicing factor 3b subunit 2)
- PGK1 (phosphoglycerate kinase 1)
- PCLO (piccolo presynaptic cytomatrix protein)
- HSPD1 (heat shock protein family D (Hsp60) member 1)
- DHFR (dihydrofolate reductase)
- SUPT5H (SPT5 homolog, DSIF elongation factor subunit)
- EIF1 (eukaryotic translation initiation factor 1)
- UBA2 (ubiquitin like modifier activating enzyme 2)
- ACSL4 (acyl-CoA synthetase long chain family member 4)
- C1D (C1D nuclear receptor corepressor)
- LAMB3 (laminin subunit beta 3)
- EIF4B (eukaryotic translation initiation factor 4B)
- SRRM2 (serine/arginine repetitive matrix 2)
- OGA (O-GlcNAcase)
- PJA2 (praja ring finger ubiquitin ligase 2)
- RPS7 (ribosomal protein S7)
- ARRDC3 (arrestin domain containing 3)
- ZFP36 (ZFP36 zinc finger CCCH-type)
- KDM1A (lysine demethylase 1A)
- TRIP10 (thyroid hormone receptor interactor 10)
- HILPDA (hypoxia inducible lipid droplet associated)
- HSP90AB1 (heat shock protein 90 alpha family class B member 1)
- LMAN1 (lectin, mannose binding 1)
- SREBF2 (sterol regulatory element binding transcription factor 2)
- TFG (trafficking from ER to golgi regulator)
- PPP1R15A (protein phosphatase 1 regulatory subunit 15A)
- RAB18 (RAB18, member RAS oncogene family)
- NOLC1 (nucleolar and coiled-body phosphoprotein 1)
- RACK1 (receptor for activated C kinase 1)
- SKIC3 (SKI3 subunit of superkiller complex)
- RNF169 (ring finger protein 169)
- CTSB (cathepsin B)
- COXFA4L3 (cytochrome c oxidase associated subunit FA4L3)
- TOP2B (DNA topoisomerase II beta)
- RAD23B (RAD23 nucleotide excision repair protein B)
- NDUFB8 (NADH:ubiquinone oxidoreductase subunit B8)
- DHX15 (DEAH-box helicase 15)
- PTMA (prothymosin alpha)
- RARB (retinoic acid receptor beta)
- SRP54 (signal recognition particle 54)
- APAF1 (apoptotic peptidase activating factor 1)
- DDIT4 (DNA damage inducible transcript 4)
- TTC3 (tetratricopeptide repeat domain 3)
- TOMM20 (translocase of outer mitochondrial membrane 20)
- DAPK3 (death associated protein kinase 3)
- FNBP1L (formin binding protein 1 like)
- PREPL (prolyl endopeptidase like)
- PLIN2 (perilipin 2)
- SPAG5 (sperm associated antigen 5)
- FTL (ferritin light chain)
- USP9X (ubiquitin specific peptidase 9 X-linked)
- RPL35A (ribosomal protein L35a)
- FDPS (farnesyl diphosphate synthase)
- SF3A1 (splicing factor 3a subunit 1)
- PPP2R1A (protein phosphatase 2 scaffold subunit Aalpha)
- STRN4 (striatin 4)
- SEC24C (SEC24 homolog C, COPII component)
- AHDC1 (AT-hook DNA binding motif containing 1)
- PTMS (parathymosin)
- MUSK (muscle associated receptor tyrosine kinase)
- AMPD3 (adenosine monophosphate deaminase 3)
- NIPA1 (NIPA magnesium transporter 1)
- RNASE1 (ribonuclease A family member 1, pancreatic)
- WDR45B (WD repeat domain 45B)
- NME2 (NME/NM23 nucleoside diphosphate kinase 2)
- CHD1 (chromodomain helicase DNA binding protein 1)
- BEST1 (bestrophin 1)
- KDM5C (lysine demethylase 5C)
- GOLGA2 (golgin A2)
- HELZ (helicase with zinc finger)
- MIMS1 (mitochondrial inner membrane structural 1)
- FDXR (ferredoxin reductase)
- JMJD6 (jumonji domain containing 6, arginine demethylase and lysine hydroxylase)
- RNMT (RNA guanine-7 methyltransferase)
- DNAJC25 (DnaJ heat shock protein family (Hsp40) member C25)
- TPR (translocated promoter region, nuclear basket protein)
- CLIC1 (CLIC family member 1)
- ARHGAP12 (Rho GTPase activating protein 12)
- RACGAP1 (Rac GTPase activating protein 1)
- CCDC9 (coiled-coil domain containing 9)
- ARHGDIA (Rho GDP dissociation inhibitor alpha)
- PPME1 (protein phosphatase methylesterase 1)
- NGFR (nerve growth factor receptor)
- XPNPEP1 (X-prolyl aminopeptidase 1)
- RPS3A (ribosomal protein S3A)

Decreased expression (100):
- PDE4D (phosphodiesterase 4D)
- GAPDH (glyceraldehyde-3-phosphate dehydrogenase)
- EFNA5 (ephrin A5)
- PDE10A (phosphodiesterase 10A)
- FNDC3B (fibronectin type III domain containing 3B)
- ASPH (aspartate beta-hydroxylase)
- ACTG1 (actin gamma 1)
- THSD4 (thrombospondin type 1 domain containing 4)
- KYNU (kynureninase)
- ARHGAP26 (Rho GTPase activating protein 26)
- IMMP2L (inner mitochondrial membrane peptidase subunit 2)
- NDRG1 (N-myc downstream regulated 1)
- SMAD3 (SMAD family member 3)
- PITPNC1 (phosphatidylinositol transfer protein cytoplasmic 1)
- SLC35F3 (solute carrier family 35 member F3)
- ANXA2 (annexin A2)
- PARD3 (par-3 family cell polarity regulator)
- EGFR (epidermal growth factor receptor)
- TM4SF1 (transmembrane 4 L six family member 1)
- ZBTB20 (zinc finger and BTB domain containing 20)
- DOCK5 (dedicator of cytokinesis 5)
- RPS6 (ribosomal protein S6)
- MAML3 (mastermind like transcriptional coactivator 3)
- EXT1 (exostosin glycosyltransferase 1)
- ITGA2 (integrin subunit alpha 2)
- AUTS2 (activator of transcription and developmental regulator AUTS2)
- ZSWIM6 (zinc finger SWIM-type containing 6)
- TBC1D8 (TBC1 domain family member 8)
- VCL (vinculin)
- DCBLD2 (discoidin, CUB and LCCL domain containing 2)
- CA12 (carbonic anhydrase 12)
- AGAP1 (ArfGAP with GTPase domain, ankyrin repeat and PH domain 1)
- GRB10 (growth factor receptor bound protein 10)
- FAM107B (family with sequence similarity 107 member B)
- STC1 (stanniocalcin 1)
- TXNRD1 (thioredoxin reductase 1)
- ALCAM (activated leukocyte cell adhesion molecule)
- IGFBP4 (insulin like growth factor binding protein 4)
- PTK2 (protein tyrosine kinase 2)
- CRIM1 (cysteine rich transmembrane BMP regulator 1)
- EHBP1 (EH domain binding protein 1)
- CSGALNACT1 (chondroitin sulfate N-acetylgalactosaminyltransferase 1)
- AKAP12 (A-kinase anchoring protein 12)
- MYO1E (myosin IE)
- PRKCA (protein kinase C alpha)
- PKM (pyruvate kinase M1/2)
- PLOD2 (procollagen-lysine,2-oxoglutarate 5-dioxygenase 2)
- SRGAP1 (SLIT-ROBO Rho GTPase activating protein 1)
- PTPRM (protein tyrosine phosphatase receptor type M)
- KIRREL3 (kirre like nephrin family adhesion molecule 3)
- LPP (LIM domain containing preferred translocation partner in lipoma)
- USP34 (ubiquitin specific peptidase 34)
- UACA (uveal autoantigen with coiled-coil domains and ankyrin repeats)
- PAPPA (pappalysin 1)
- SIPA1L3 (signal induced proliferation associated 1 like 3)
- HNRNPA2B1 (heterogeneous nuclear ribonucleoprotein A2/B1)
- EXOC6B (exocyst complex component 6B)
- GPRC5A (G protein-coupled receptor class C group 5 member A)
- DDX60L (DExD/H-box 60 like)
- SMYD3 (SET and MYND domain containing 3)
- DST (dystonin)
- GBE1 (1,4-alpha-glucan branching enzyme 1)
- CD55 (CD55 molecule (Cromer blood group))
- LIMCH1 (LIM and calponin homology domains 1)
- TFPI (tissue factor pathway inhibitor)
- NRIP1 (nuclear receptor interacting protein 1)
- UBE2E2 (ubiquitin conjugating enzyme E2 E2)
- MKLN1 (muskelin 1)
- DSCAM (DS cell adhesion molecule)
- SLC38A2 (solute carrier family 38 member 2)
- FLNB (filamin B)
- POTEF (POTE ankyrin domain family member F)
- RNF213 (ring finger protein 213)
- MYO10 (myosin X)
- ASAP1 (ArfGAP with SH3 domain, ankyrin repeat and PH domain 1)
- TRIO (trio Rho guanine nucleotide exchange factor)
- RAI14 (retinoic acid induced 14)
- RAD51B (RAD51 paralog B)
- IGF1R (insulin like growth factor 1 receptor)
- NF1 (neurofibromin 1)
- GOLGB1 (golgin B1)
- NRG1 (neuregulin 1)
- RIGI (RNA sensor RIG-I)
- NPAS2 (neuronal PAS domain protein 2)
- JMJD1C (jumonji domain containing 1C)
- HSP90B1 (heat shock protein 90 beta family member 1)
- TBC1D5 (TBC1 domain family member 5)
- STAT1 (signal transducer and activator of transcription 1)
- LRRFIP1 (LRR binding FLII interacting protein 1)
- CMIP (c-Maf inducing protein)
- MCL1 (MCL1 apoptosis regulator, BCL2 family member)
- ABTB3 (ankyrin repeat and BTB domain containing 3)
- PSD3 (pleckstrin and Sec7 domain containing 3)
- FBXO11 (F-box protein 11)
- LDHA (lactate dehydrogenase A)
- EPAS1 (endothelial PAS domain protein 1)
- TMSB10 (thymosin beta 10)
- RIN2 (Ras and Rab interactor 2)
- SOD2 (superoxide dismutase 2)
- GLIS3 (GLIS family zinc finger 3)

Gene list: Osimertinib (mesylate)_A549
Osimertinib (mesylate) perturbation in A549 cell line (Tahoe Therapeutics)
